Gene set: Levobupivacaine (hydrochloride)_HEC-1-A
Species: Homo sapiens
Database: Harmonizome dataset Tahoe Therapeutics Tahoe 100M Perturbation Atlas
Description: Levobupivacaine (hydrochloride) perturbation in HEC-1-A cell line (Tahoe Therapeutics)
Set type: drug perturbation
Association: gene-drug perturbation associations by differential expression of gene following drug perturbation
Measurement: gene expression by RNA-seq

Increased expression (100):
- RACK1 (receptor for activated C kinase 1)
- FLNA (filamin A)
- IGFBP3 (insulin like growth factor binding protein 3)
- MYH9 (myosin heavy chain 9)
- EEF2 (eukaryotic translation elongation factor 2)
- PPP1R15A (protein phosphatase 1 regulatory subunit 15A)
- HNRNPA2B1 (heterogeneous nuclear ribonucleoprotein A2/B1)
- SMAD3 (SMAD family member 3)
- PLEC (plectin)
- RPL3 (ribosomal protein L3)
- IGF2BP2 (insulin like growth factor 2 mRNA binding protein 2)
- FTH1 (ferritin heavy chain 1)
- HSPA8 (heat shock protein family A (Hsp70) member 8)
- AFDN (afadin, adherens junction formation factor)
- EEF1A1 (eukaryotic translation elongation factor 1 alpha 1)
- USP9X (ubiquitin specific peptidase 9 X-linked)
- ANKRD36 (ankyrin repeat domain 36)
- AGAP1 (ArfGAP with GTPase domain, ankyrin repeat and PH domain 1)
- TMSB4X (thymosin beta 4 X-linked)
- MPRIP (myosin phosphatase Rho interacting protein)
- HNRNPC (heterogeneous nuclear ribonucleoprotein C)
- UBE2E2 (ubiquitin conjugating enzyme E2 E2)
- ITGA3 (integrin subunit alpha 3)
- ITPR3 (inositol 1,4,5-trisphosphate receptor type 3)
- DSPP (dentin sialophosphoprotein)
- FNDC3B (fibronectin type III domain containing 3B)
- SLTM (SAFB like transcription modulator)
- SPTBN1 (spectrin beta, non-erythrocytic 1)
- EIF4H (eukaryotic translation initiation factor 4H)
- APP (amyloid beta precursor protein)
- DNAJC5 (DnaJ heat shock protein family (Hsp40) member C5)
- HUWE1 (HECT, UBA and WWE domain containing E3 ubiquitin protein ligase 1)
- SET (SET nuclear proto-oncogene)
- YWHAG (tyrosine 3-monooxygenase/tryptophan 5-monooxygenase activation protein gamma)
- WAC (WW domain containing adaptor with coiled-coil)
- HIVEP2 (HIVEP zinc finger 2)
- EIF4G1 (eukaryotic translation initiation factor 4 gamma 1)
- CTBP2 (C-terminal binding protein 2)
- BCAR3 (BCAR3 adaptor protein, NSP family member)
- RANBP2 (RAN binding protein 2)
- OSBPL10 (oxysterol binding protein like 10)
- TPM3 (tropomyosin 3)
- LPP (LIM domain containing preferred translocation partner in lipoma)
- AFF1 (ALF transcription elongation factor 1)
- EIF3A (eukaryotic translation initiation factor 3 subunit A)
- PPP2R2A (protein phosphatase 2 regulatory subunit Balpha)
- FHIP1A (FHF complex subunit HOOK interacting protein 1A)
- UBR5 (ubiquitin protein ligase E3 component n-recognin 5)
- KDM6A (lysine demethylase 6A)
- BIRC6 (baculoviral IAP repeat containing 6)
- RHOA (ras homolog family member A)
- TBL1XR1 (TBL1X/Y related 1)
- MACF1 (microtubule actin crosslinking factor 1)
- GOLGA4 (golgin A4)
- NCKAP1 (NCK associated protein 1)
- MAL2 (mal, T cell differentiation protein 2)
- CDK5RAP2 (CDK5 regulatory subunit associated protein 2)
- CSNK1A1 (casein kinase 1 alpha 1)
- SFPQ (splicing factor proline and glutamine rich)
- RAPGEF5 (Rap guanine nucleotide exchange factor 5)
- MTR (5-methyltetrahydrofolate-homocysteine methyltransferase)
- CALR (calreticulin)
- VEGFA (vascular endothelial growth factor A)
- TNIP1 (TNFAIP3 interacting protein 1)
- SPTAN1 (spectrin alpha, non-erythrocytic 1)
- AFF4 (ALF transcription elongation factor 4)
- YBX1 (Y-box binding protein 1)
- SARS1 (seryl-tRNA synthetase 1)
- PRKAR1A (protein kinase cAMP-dependent type I regulatory subunit alpha)
- TNFAIP2 (TNF alpha induced protein 2)
- PSD3 (pleckstrin and Sec7 domain containing 3)
- DOCK3 (dedicator of cytokinesis 3)
- LAMC2 (laminin subunit gamma 2)
- NBAS (NBAS subunit of NRZ tethering complex)
- RAD23B (RAD23 nucleotide excision repair protein B)
- DYNC1H1 (dynein cytoplasmic 1 heavy chain 1)
- RBM26 (RNA binding motif protein 26)
- CTNNA1 (catenin alpha 1)
- PUM2 (pumilio RNA binding family member 2)
- SCAF8 (SR-related CTD associated factor 8)
- ZNF148 (zinc finger protein 148)
- HELZ (helicase with zinc finger)
- SEPTIN9 (septin 9)
- SREBF2 (sterol regulatory element binding transcription factor 2)
- AUH (AU RNA binding methylglutaconyl-CoA hydratase)
- CHD9 (chromodomain helicase DNA binding protein 9)
- PUM1 (pumilio RNA binding family member 1)
- LRBA (LPS responsive beige-like anchor protein)
- AHNAK2 (AHNAK nucleoprotein 2)
- UBXN7 (UBX domain protein 7)
- SBF2 (SET binding factor 2)
- MBNL2 (muscleblind like splicing regulator 2)
- UBQLN1 (ubiquilin 1)
- DDX42 (DEAD-box helicase 42)
- PITPNB (phosphatidylinositol transfer protein beta)
- GNL3 (G protein nucleolar 3)
- KDM3B (lysine demethylase 3B)
- NFE2L1 (NFE2 like bZIP transcription factor 1)
- NCOR1 (nuclear receptor corepressor 1)
- ABTB2 (ankyrin repeat and BTB domain containing 2)

Decreased expression (100):
- GAPDH (glyceraldehyde-3-phosphate dehydrogenase)
- MT2A (metallothionein 2A)
- TMSB10 (thymosin beta 10)
- FTL (ferritin light chain)
- RPS19 (ribosomal protein S19)
- ACTG1 (actin gamma 1)
- RPL35A (ribosomal protein L35a)
- RPS6 (ribosomal protein S6)
- TPT1 (tumor protein, translationally-controlled 1)
- TOP2A (DNA topoisomerase II alpha)
- PTMA (prothymosin alpha)
- HSP90AA1 (heat shock protein 90 alpha family class A member 1)
- RPL19 (ribosomal protein L19)
- CCND1 (cyclin D1)
- RPL32 (ribosomal protein L32)
- RPLP2 (ribosomal protein lateral stalk subunit P2)
- RPL12 (ribosomal protein L12)
- RPL28 (ribosomal protein L28)
- RPL31 (ribosomal protein L31)
- RPLP1 (ribosomal protein lateral stalk subunit P1)
- S100A9 (S100 calcium binding protein A9)
- RPS8 (ribosomal protein S8)
- RPL9 (ribosomal protein L9)
- PKM (pyruvate kinase M1/2)
- MT1X (metallothionein 1X)
- RPS29 (ribosomal protein S29)
- NUCKS1 (nuclear casein kinase and cyclin dependent kinase substrate 1)
- RPS11 (ribosomal protein S11)
- S100A10 (S100 calcium binding protein A10)
- RPS14 (ribosomal protein S14)
- RPLP0 (ribosomal protein lateral stalk subunit P0)
- EGR1 (early growth response 1)
- RPS27A (ribosomal protein S27a)
- TUBB4B (tubulin beta 4B class IVb)
- RPS24 (ribosomal protein S24)
- B2M (beta-2-microglobulin)
- RPL34 (ribosomal protein L34)
- RPS13 (ribosomal protein S13)
- RPS5 (ribosomal protein S5)
- H1-0 (H1.0 linker histone)
- S100A6 (S100 calcium binding protein A6)
- EIF5B (eukaryotic translation initiation factor 5B)
- RPS23 (ribosomal protein S23)
- RPS16 (ribosomal protein S16)
- RPL35 (ribosomal protein L35)
- RPL36 (ribosomal protein L36)
- YWHAB (tyrosine 3-monooxygenase/tryptophan 5-monooxygenase activation protein beta)
- POTEF (POTE ankyrin domain family member F)
- RPS15 (ribosomal protein S15)
- EIF1 (eukaryotic translation initiation factor 1)
- CCNI (cyclin I)
- RPL38 (ribosomal protein L38)
- ZFP36L1 (ZFP36 like 1 zinc finger CCCH-type)
- MYL12A (myosin light chain 12A)
- RPS21 (ribosomal protein S21)
- SEPTIN7 (septin 7)
- ENO1 (enolase 1)
- RPS25 (ribosomal protein S25)
- DEK (DEK proto-oncogene)
- IMMP2L (inner mitochondrial membrane peptidase subunit 2)
- ALCAM (activated leukocyte cell adhesion molecule)
- HSP90B1 (heat shock protein 90 beta family member 1)
- RPL7A (ribosomal protein L7a)
- WSB1 (WD repeat and SOCS box containing 1)
- RPL18 (ribosomal protein L18)
- RPL11 (ribosomal protein L11)
- CALM1 (calmodulin 1)
- ANLN (anillin, actin binding protein)
- RPL37A (ribosomal protein L37a)
- MACROD2 (mono-ADP ribosylhydrolase 2)
- VIM (vimentin)
- ENO2 (enolase 2)
- TUBA1B (tubulin alpha 1b)
- RPS3 (ribosomal protein S3)
- DLG1 (discs large MAGUK scaffold protein 1)
- MKI67 (marker of proliferation Ki-67)
- IER3 (immediate early response 3)
- RPL23 (ribosomal protein L23)
- MYL12B (myosin light chain 12B)
- ARL6IP1 (ARL6 interacting reticulophagy regulator 1)
- RAD51B (RAD51 paralog B)
- PABPC1 (poly(A) binding protein cytoplasmic 1)
- CHCHD2 (coiled-coil-helix-coiled-coil-helix domain containing 2)
- RPS10 (ribosomal protein S10)
- RPS27 (ribosomal protein S27)
- BPTF (bromodomain PHD finger transcription factor)
- PFN1 (profilin 1)
- RPS20 (ribosomal protein S20)
- DSG2 (desmoglein 2)
- HSPA5 (heat shock protein family A (Hsp70) member 5)
- VDAC1 (voltage dependent anion channel 1)
- RPL8 (ribosomal protein L8)
- GNAS (GNAS complex locus)
- COX4I1 (cytochrome c oxidase subunit 4I1)
- HMGB1 (high mobility group box 1)
- DCBLD2 (discoidin, CUB and LCCL domain containing 2)
- S100A11 (S100 calcium binding protein A11)
- PTBP3 (polypyrimidine tract binding protein 3)
- DARS1 (aspartyl-tRNA synthetase 1)
- FOSL1 (FOS like 1, AP-1 transcription factor subunit)
